# CPC006 THP1 6H-nsc 23766-160.0

Organism: Homo sapiens
Source: Enrichr library LINCS L1000 Chem Pert
Set type: genes differentially expressed after treatment with a drug or compound
Resource: https://clue.io/

Up-regulated or higher (61):
- ABR (ABR activator of RhoGEF and GTPase)
- ADSL (adenylosuccinate lyase)
- ARHGAP12 (Rho GTPase activating protein 12)
- ARMH3 (armadillo like helical domain containing 3)
- ATXN1 (ataxin 1)
- B3GALT2 (beta-1,3-galactosyltransferase 2)
- B4GALT3 (beta-1,4-galactosyltransferase 3)
- BAZ2A (bromodomain adjacent to zinc finger domain 2A)
- BCKDHB (branched chain keto acid dehydrogenase E1 subunit beta)
- BMP8A (bone morphogenetic protein 8a)
- BRAP (BRCA1 associated protein)
- CCKAR (cholecystokinin A receptor)
- CCL22 (C-C motif chemokine ligand 22)
- CCL5 (C-C motif chemokine ligand 5)
- CCNB2 (cyclin B2)
- CD3E (CD3 epsilon subunit of T-cell receptor complex)
- CD63 (CD63 molecule)
- CDC20 (cell division cycle 20)
- CEMIP2 (cell migration inducing hyaluronidase 2)
- CHRNG (cholinergic receptor nicotinic gamma subunit)
- COMMD4 (COMM domain containing 4)
- COPS8 (COP9 signalosome subunit 8)
- CRBN (cereblon)
- CYP51A1 (cytochrome P450 family 51 subfamily A member 1)
- DCP1A (decapping mRNA 1A)
- DMWD (DM1 locus, WD repeat containing)
- DSP (desmoplakin)
- ELK4 (ETS transcription factor ELK4)
- ERAP1 (endoplasmic reticulum aminopeptidase 1)
- ERG (ETS transcription factor ERG)
- EXOSC4 (exosome component 4)
- FBXO11 (F-box protein 11)
- FKBP1A (FKBP prolyl isomerase 1A)
- FSD1 (fibronectin type III and SPRY domain containing 1)
- GLUL (glutamate-ammonia ligase)
- GNAI3 (G protein subunit alpha i3)
- HUNK (hormonally up-regulated Neu-associated kinase)
- HUS1 (HUS1 checkpoint clamp component)
- IDUA (alpha-L-iduronidase)
- IL27RA (interleukin 27 receptor subunit alpha)
- INVS (inversin)
- KANSL3 (KAT8 regulatory NSL complex subunit 3)
- KCNK10 (potassium two pore domain channel subfamily K member 10)
- KDELR2 (KDEL endoplasmic reticulum protein retention receptor 2)
- KIF1B (kinesin family member 1B)
- KLC2 (kinesin light chain 2)
- KLHL35 (kelch like family member 35)
- NFIB (nuclear factor I B)
- NR0B2 (nuclear receptor subfamily 0 group B member 2)
- PLS1 (plastin 1)
- PPP6R1 (protein phosphatase 6 regulatory subunit 1)
- PSG1 (pregnancy specific beta-1-glycoprotein 1)
- PSORS1C2 (psoriasis susceptibility 1 candidate 2)
- RPA3 (replication protein A3)
- SYTL2 (synaptotagmin like 2)
- TADA3 (transcriptional adaptor 3)
- TRPM3 (transient receptor potential cation channel subfamily M member 3)
- TSKU (tsukushi, small leucine rich proteoglycan)
- UGCG (UDP-glucose ceramide glucosyltransferase)
- WWOX (WW domain containing oxidoreductase)
- ZNF768 (zinc finger protein 768)

Down-regulated or lower (65):
BSPRY FPGS ABCE1 LILRB3 MNAT1 ZNHIT6 CNOT8 CLTB NPHS1 DERA INHBE CHGA CCL11 ZNHIT3 ASIC2 ADD3 ASH1L AKT3 JUN AOX1 COBLL1 CSF1 GRID2 ST8SIA3 TESK1
NPHS2 CALU NREP DDX19A URI1 APOC4 CSNK1A1 ALDOB DDR1 ITGB5 ASRGL1 DIMT1 APOBEC3F COL4A3 ENPP4 TNIP1 SERPINA6 CD55 CAPN10 GNAS ZNF862 YME1L1 ARFRP1 SLC27A3 FOXM1
SMNDC1 MICALL1 ZNF79 GNAT1 ERGIC3 BRCA1 BRCA2 ATG3 ZNF787 TCF12 EIF2B3 GRIP2 IFT81 COL11A1 PHGDH
